Organism: Homo sapiens
Source: Enrichr library LINCS L1000 Chem Pert Consensus Sigs
Set type: genes differentially expressed after treatment with a drug or compound
Resource: https://maayanlab.cloud/sigcom-lincs/#/Download

Up-regulated or higher (244):
ADO, AGBL5, ALDH8A1, ALOX15B, AMMECR1, ANK2, ANP32B, ARB2A, ARHGAP19, ARHGAP29, ARHGEF40, ARL4A, ARMCX6, ATXN1, BBX, BCHE, BRCA1, BRD2, BRD4, BTN3A2, BUB3, C2, C7, CBR3, CCL13,
CCL18, CCL21, CCL23, CCL5, CCND2, CCNF, CDC25B, CDKN1B, CELF2, CHD7, CHMP6, CLGN, CNOT4, COL14A1, CPS1, CRTC3, CTSA, CUTA, CXCL12, CYBA, DACH1, DBF4, DDX11, DEGS1, DFFB,
DKC1, DPEP1, DPH2, DPYSL2, DUSP4, DUSP5, DUSP6, EIF5A, ELAC2, ELF4, ENGASE, ERAP2, ERGIC2, EYA1, F12, F13A1, FANCL, FBXL12, FRG1, G0S2, GAA, GAD1, GALNT11, GAS7, GATA3,
GGCT, GLDC, GNAL, GNG7, GOLGA8A, GOLGA8H, GPM6A, GPM6B, GPSM2, GREB1, GSPT2, GUSB, HAL, HAUS3, HERC5, HIP1R, HMG20B, HMMR, HNRNPA1, HOMER3, HSD17B8, HSPA1A, HSPH1, ICAM2, IFI27,
IFI6, IGF1, IGF2BP2, IKZF1, IMPDH2, ITPR3, KIF13B, KLHL3, LAMC2, LAMP1, LAMP5, LANCL1, LEPR, LGALS3, LMNA, LRCH4, LRP4, LSM5, LY6E, LY75, MARCKSL1, MCM7, MDC1, MFHAS1, MGLL,
MICALL2, MIOS, MPHOSPH9, MRPS2, MTIF2, MYBL1, MYLK, N4BP2L2, NBN, NBPF10, NCAM1, NDC80, NDE1, NFIB, NME3, NOAZFP, NPAT, NTRK2, NUDT1, NVL, OGFOD3, OPN3, OXTR, PABPC4, PAICS,
PAN2, PARP8, PBX3, PDE2A, PDGFA, PDGFRA, PDLIM2, PDPK1, PFKFB3, PHF1, PIK3R1, PIM2, PIP4K2A, PLAT, PLCL1, PLTP, PNKP, PNN, PRIM1, PRKCB, PROM1, PSD3, PTCH1, PTN, PWWP3A,
QPRT, RAI2, RAMP1, RASA1, RBM15, RBM22, RCN1, REEP1, RELN, RESF1, RNF144A, RNF167, RPL10, RPN1, RSBN1, SACS, SCGB2A2, SCUBE2, SERPINA5, SETBP1, SFRP1, SIDT2, SLC24A3, SLC39A4, SLC75A1,
SLF2, SMAD3, SMARCA2, SNRNP70, SNX6, SORBS3, SORL1, SP110, STAR, STT3A, SYBU, SYNE1, SYNE2, TAF1D, TAPBP, TCIM, TECR, TENT5A, TENT5C, THG1L, THOC2, TIMM17B, TIMM9, TLE4, TMEM106B,
TMEM45A, TNFRSF10B, TNFSF13, TNKS, TRIM8, TSPAN8, TSPYL5, TXNIP, TYRP1, UCP2, UST, VCAM1, VDR, VRK1, XPNPEP1, XPO7, ZBTB20, ZBTB38, ZNF12

Down-regulated or lower (247):
ABCD3, ABCG2, ABLIM1, ACOT9, ACTG2, ACTR2, ADAM10, ADAMDEC1, ADCY2, ADH1C, ADM, AK1, AKR1C2, AKR1C3, ALDH1A1, ALOX5AP, APBB2, APOC1, AQP5, ARFIP2, ATP5F1C, ATP6V1D, AUTS2, B4GALT5, BBOX1,
BEX3, BLVRB, BPHL, BPIFA1, C3, CA2, CA4, CA9, CALB2, CALM3, CALR, CAPNS1, CCK, CCN1, CCNC, CD164, CD177, CD55, CD99, CDKN1A, CEACAM6, CEMIP, CHAC1, CHI3L1, CHPT1,
CILP, CKB, CLCA1, CLCA4, CLEC2B, CLNS1A, CLTC, CNN3, COG7, COL5A2, COL8A1, COPB1, COX6A1, COXFA4L2, CRABP2, CRISP3, CSTA, CSTB, CXCL8, CYB561, CYB5A, CYP1A1, CYP2J2, DKK1, DLD,
DNAJA3, DSTN, EDEM3, EMP1, EMX2, EN1, EPB41L4B, ESM1, EVL, EZR, F3, FABP4, FABP5, FBN2, FCGBP, FKBP1A, FN1, FPR1, FZD5, FZD6, GASK1B, GDE1, GHR, GJA1, GLRX,
GLRX3, GPER1, GPR37, GSTA1, GULP1, HEBP2, HES1, HOXB13, HOXB2, HPGD, ID1, ID2, ID3, IFITM3, IGLL1, IKBKE, IL32, ITGA6, ITGB1, KRT13, KRT18, KRT81, LCP1, LMO3, LOX,
MAPK1, MEOX2, MFAP5, MGAM, MGST3, MICAL2, MME, MMP13, MMP9, MNDA, MPZL2, MSMB, MUC4, MYL12B, NDFIP1, NEK7, NHERF1, NNMT, NOP10, NPIPB3, NQO2, NRP1, NUPR1, ORM1, OTULINL,
PAFAH1B1, PAWR, PEA15, PEG10, PFN2, PITX1, PKM, PLA2G2A, PLPP1, PLS1, PMM2, POLD4, POLR2I, POLR2L, POSTN, PPL, PPP6C, PRDX1, PRDX2, PRKCD, PRTN3, PSCA, PSG5, PSMB3, PSMD8,
PSMF1, PTPRM, RAB1A, RAD1, RBM3, RBP4, RBX1, RGCC, RHOB, RIOK3, RIPK4, RNF130, RPS6KA3, RSL1D1, RTN4, S100A8, S100A9, S100P, SCD, SCGB2A1, SDHB, SELENBP1, SELENOP, SELENOT, SERPINB1,
SERPINB5, SERPINF1, SIRPA, SKAP2, SLC16A1, SLC17A5, SLC17A6, SLC2A3, SLC2A5, SLC4A4, SLC6A3, SLC7A11, SMCO4, SNRPB, SNX7, SOD2, SST, STATH, STEAP1, STX3, SUCLA2, TALDO1, TCEAL9, TCTA, TFAP2A,
TGFBR2, TIMP3, TMBIM1, TMEM135, TMEM14A, TMEM14B, TMEM47, TNFSF10, TNNC1, TNNT1, TPM4, TSC22D1, TSPAN6, TUBB2A, VAT1, WDR7, WSB2, YME1L1, YWHAH, ZFP36, ZNF652, ZNF91

Gene list: CMAP-ERG-AZD2281
